Organism: Homo sapiens
Source: Enrichr library LINCS L1000 Chem Pert
Set type: genes differentially expressed after treatment with a drug or compound
Resource: https://clue.io/

Up-regulated or higher (25):
KDSR ATF1 C6orf62 CAPRIN1 HNRNPH3 COL8A1 CAPNS1 DHRS2 NOS3 ETS2 DNAJC9 ADGRB1 SNTB2 HNRNPH2 CEP83 BABAM2 DSCR4 WIPI1 SEC61A2 ASMT BAHD1 AMDHD2 BEND5 SLC25A16 CLDN7

Down-regulated or lower (17):
AURKA, CHRNA5, DMAC2, DUSP6, GAL, HMOX1, IDS, IDUA, IFT122, NPHP4, PHKA1, PTMA, REEP4, RREB1, SYNRG, USP15, YIPF1

Set: CPC005 PC3 24H-indirubin-10.0
